Organism: Homo sapiens
Source: Enrichr library LINCS L1000 Chem Pert
Set type: genes differentially expressed after treatment with a drug or compound
Resource: https://clue.io/

Up-regulated or higher (75):
ME1, G6PD, NPC1, SH3BGRL3, DNAJB2, RND3, SFN, IDS, RIT1, NKX3-1, USP14, ADRB2, SLC30A1, CX3CR1, CTSA, AKAP8L, MIR22HG, RYBP, NEFL, DDIT3, PLD3, SPOCK1, NQO1, TRIO, HTATIP2,
ABHD4, MCOLN1, IGFBP6, POPDC3, CD9, P4HA2, DNAJB1, SERTAD2, PIR, CHMP1B, EGR1, PDLIM4, FOXD1, AHNAK2, ODC1, RRAGC, UGDH, CYP1B1, PLPP3, CTSB, HSPA6, ABHD2, SECISBP2L, SQSTM1, FOSL1,
GCLM, CTSL, ITGA6, TXNRD1, ATF4, MLLT11, TNFRSF12A, SLC7A11, CDC42EP3, SET, HMOX1, AKR1C1, RBKS, UBXN7, KLHL24, BAG3, SAT1, TNPO1, SPP1, SERPINI1, AKR1C2, GCLC, RB1CC1, CYLD, LGALS8

Down-regulated or lower (114):
ACTA2, ADD3, AGR2, AHCY, ALB, ALDH7A1, AMIGO2, AREG, B3GNT1, C3, C7, CAPN1, CCL20, CCNE2, CD24, CDK1, CFI, COL1A2, COL3A1, COL4A1, CSTA, CXCL2, DCN, DEFB1, DEPP1,
DEPTOR, DHFR, DLK1, DPYD, DPYSL2, EDNRA, FEN1, GINS1, GPER1, GSTM3, HNMT, IFITM1, IFITM2, IFITM3, IGFBP3, IGFBP5, IGFBP7, IGL, IPO5, JUP, KIF18B, KIF20A, KRT8, LGALS3BP, LIG1,
LITAF, LMNB1, LUM, MCM2, MCM3, MCM4, MGP, MMD, MREG, MSH6, NEDD9, NNT, NR2F1, NUP85, OBSL1, PAICS, PAPSS2, PBX1, PCLAF, PCNA, PDGFRA, PEG10, PEG3, PGM1, PLAT,
PNMA2, POLE2, PON2, POSTN, PRKAR2B, PXDN, RARRES1, RBM3, RBP1, RFC3, ROBO1, RRM2, SERPINA1, SFRP1, SLC24A3, SLC4A4, SPARC, SPON1, STAR, STS, SULF1, TF, TFPI2, TFRC, THBS2,
TIAM1, TIMELESS, TMEM97, TMT1A, TMX4, TNS3, TOP2A, TSPAN12, TSPAN8, TUSC3, TYMS, UBR7, VCAN, ZFPM2

Gene list: LJP006 HCC515 24H-withaferin-a-3.33
